Organism: Homo sapiens
Source: CM4AI KOLF21J CRISPRi Gene Perturbation Atlas, Harmonizome

Up-regulated genes (219):
TRPC5OS, TRO, GBP2, ALG10, DLC1, THRA, TSPAN8, FAM163A, ZIC4, H3C3, CCR4, TUBGCP6, CCT5, SH3TC2, FAM86B2, IER3, ANGPTL3, DHX15, CMPK2, CD8A, MAP3K7CL, TEX35, GAD2, SLC6A3, ZC3H13,
SLC6A20, NEUROD1, FFAR4, UBXN10, AKNAD1, PDZRN4, SNCAIP, ANGPTL7, NOTUM, GRIA2, SMAD4, COL6A5, GREM1, PTTG2, ZNF222, ATP6AP1, SCHIP1, NRL, CACNA1F, TEX53, UPK1A, RPL23, RS1, GJD3, CYP2C9,
TSHZ1, CFAP47, NFILZ, PTGES3, MZB1, TEX13B, OR2V2, TUBA3D, ZNF546, ARFRP1, CRYGB, PLEK2, TRIM10, NR1I3, SLC30A4, GNRHR, GFI1, BTNL3, CCDC42, KYNU, OR10A6, IL25, GNG5B, AKR1B15, GPR55,
PCK1, NPIPA1, ASAH2, MUSK, ITIH6, MINDY4B, NT5C3A, C9orf57, SYT2, FXYD3, HUS1B, XAGE2, SNAI2, RFPL2, TAS2R50, PLA1A, NUGGC, LANCL3, NR4A3, ADH1A, FAM9B, INTS6L, FAM180A, IMPG1, ADAM18,
KNG1, TRUB2, TRPM8, IGFL4, HSPB9, H2BW2, KDELR1, LOC124906892, NSUN3, IL17B, TMDD1, TMEM170A, BBS7, KLK7, SRRD, MROH5, MARCHF8, DEFB105A, HEATR3, ZFP92, SLFN14, RHAG, CTAG2, THEMIS, CNMD,
TUBB1, TNFRSF9, CBLIF, BSX, CLEC1A, KYAT3, GCSAML, PRF1, HTR3C, SCNN1G, HNF1B, CHPF, XCR1, MOSMO, ZNF559, DRD3, CD6, APOL1, SLC5A9, HEMK1, ALPG, PGR, ITPRID2, OSTN, CCT6A,
GAPDHS, C6orf58, SLC39A12, ARPP21, SPAAR, PSG3, PRM1, ICAM1, SSTR3, CDKN2B, CCDC185, AKAP17A, ADSS1, TMEM40, PIWIL3, RSPH10B, NT5E, WDR87, HLA-DOB, OR2A1, C13orf46, FSHB, OR2AJ1, POTEF, ZNF705D,
TBC1D26, HLA-DQA1, SPATA31C1, HCRTR1, EDDM3A, TRAPPC8, SPNS3, PNLIPRP1, CDC34, ADIRF, ABCC8, TAF7L, SPR, GUCY2D, FAM3D, GALNT9, KIAA1328, DNAJB7, HACD2, SLC6A17, ABCA6, GSTT2, VIT, HTRA4, ZFPM1,
MYH13, NXPH1, APOD, IFFO2, PF4V1, TG, CYP26C1, AMPD1, MEIKIN, SLC45A2, IL13, RGS8, POLE2, SMIM28, SOFU1, CFAP184, LINC02798, CEBPA, PSPH

Silenced gene: AZI2
